# Brucella suis (strain VTRS1)_mouse_J774.A1 macrophage cells_GDS4432_microbe:160

Organism: Mus musculus
Source: Enrichr library Microbe Perturbations from GEO
Set type: genes differentially expressed after infection
Resource: http://www.ncbi.nlm.nih.gov/geo/

Up-regulated or higher (288):
Fmc1, Magea14, 1700110I01Rik, 1810064F22Rik, 2500004C02Rik, 2900046D03Rik, 4733401D01Rik, 4930428O21Rik, Dnaaf8, Tmem269, 4932432N04Rik, 9430014F16Rik, Dlx4os, Abcb9, Abhd16a, Abhd3, Abi1, Acacb, Acads, Ace, Acer2, Acot13, Adamts19, Agtr2, AI316844,
Akr1c19, Akt1, Aldh16a1, Aldh4a1, Antxr2, Aprt, Arf2, Arrdc2, Asic5, Astx5, Atp6v0e, AU015791, AU044856, AY512915, B230219N05Rik, B230303A05Rik, Bax, BB031773, BB086117, Bcar3, Bdkrb2, Bend6, Bri3bp, Zfp607b, C130081A10Rik,
C1qtnf12, C2, C79240, C79685, Camk2d, Cartpt, Cbr2, Cbx4, Ccdc163, Ccdc32, Ccdc97, Ccnd1, Ccrl2, Cct7, Cd160, Cd69, Cd93, Cdh7, Cdk19, Cdk3, Cdkn1b, Cenpc1, Cert1, Chia1, Chn1,
Chpf, Chrna5, Chrnb1, Cldn11, Clic1, Clxn, Col1a1, Cpb2, Creg1, Crim1, Cryab, Csdc2, Cxcl3, Cyb5r4, D1Ertd646e, D2Ertd112e, D4Ertd199e, D630004N19Rik, Dcaf12l1, Dcpp1, Dctn1, Dhx32, Dpyd, Dysf, E330020D12Rik,
Ehd1, Eif3c, Eme2, En2, Erbb4, Evc, F5, Fam229b, Fhl1, Fhl2, Flt1, Fnbp1, Frem1, Ftcd, Fxr2, Fzd7, Gabra6, Gamt, Glg1, Gltp, Glyctk, Gm10062, Gm10421, Gm14137, Gm2044,
Gm2381, GM3601, Gm4274, Gm7967, Gm8709, Gm9222, Gm9706, Gng3, Gpd1, Gpn3, Gstt2, H2-T13, H2-M9, Hao2, Hdac3, Hjv, Homer1, Hvcn1, Ift54, Inpp5b, Irf7, Irs4, Isyna1, Itch, Kank2,
Kat2a, Kcnab3, Kcnj10, Kctd8, Kdelr2, Kdm4b, Kis2, Klb, Klra7, Kndc1, Krtap4-16, Lamc1, Lcn11, Lgi4, LOC101056011, Lrig2, Lsm1, Lsm14b, Lypd1, Maged1, Map1a, Map7d1, Mat1a, Mc3r, Med31,
Mfng, Micall1, Mid1ip1, Morc1, Mpc1, Mrps18b, Ms4a15, Msl3l2, Msmb, Pwwp3a, Mvd, Myh14, Mzb1, Ndufa8, Nefm, Nek7, Npdc1, Nr1h4, Nxnl1, Oma1, Prol1, P3h4, Pam, Pam16, Panx3,
Pbx1, Pcca, Perp, Pgbd5, Pip4p2, Pirb, Plaa, Plekha4, Plekha6, Pnkp, Pnrc2, Podxl, Popdc2, Prelp, Prkn, Prl3b1, Prl8a2, Prss29, Psrc1, Ptcd2, Pxdc1, Qprt, Rabgef1, Rbpj, Rcvrn,
Rdh10, Rdh16, Rfx7, Rhcg, Rimbp2, Rnd2, Rnf215, Rnf39, Rpia, Rpl35a, Rpl36a, Rps20, Rrm1, Samt3, Sart3, Scarb1, Scrn2, Serpinb6c, Sftpd, Sh3bgrl3, Ska2, Skic2, Slamf9, Slc13a4, Slc35g3,
Slco1c1, Slfn8, Smpd2, Smpdl3a, Snrpd2, Snx15, Socs4, Spink1, Sprr2f, Srgn, Srrt, St8sia2, Stx4a, Supt5, Surf4, Syne2, Synpr, Tcl1b4, Tectb, Tent2, Tfrc, Tmc1, Tmem129, Tmem39a, Tmsb4x,
Tnpo2, Tra2b, Trmt112, Tuba1b, Unc119b, Vkorc1, Wfikkn2, Wwc2, Xpnpep2, Xylb, Zfp282, Zfp418, Zp1

Down-regulated or lower (312):
Zfp395, Armc10, Myrip, Shq1, Eif3m, Stab1, Ddx1, Pigyl, Hbb-b1, Mcm8, Rpl23a, Parp2, Gpr101, Manea, Trdv2-2, Synrg, Ndufa9, Catsper1, Unc13b, Nabp2, Ifnab, Rbbp7, Ifi27, Gripap1, Naa60,
1700013H16Rik, Ktn1, Ddx55, Rbm15b, Actb, BC065403, Mrps5, 4930466I24Rik, AA409587, Daglb, Alpk3, Prph, 3110056J03Rik, Srp54a, Copb1, Mtnr1a, Tsen54, 4930556N09Rik, Mettl17, Ly6g6c, Cmc2, Rps6ka6, Snx3, Tbx6, H2-Ea,
Stk10, Mesp2, Tmem181a, Fkbp8, Sugct, Elane, Adsl, A230072C01Rik, 9230112J17Rik, Tyw1, Fgg, Arrdc3, Arhgap36, Rlig1, Pars2, Qars1, Chchd2, Dlc1, Mrpl57, H3f5, Hnrnpa0, Rcor2, Sdf2, Plpp5, AA986695,
C1ql3, Soat2, Zcchc10, 1810009N02Rik, Elovl5, Plekhm3, Renbp, 9030607J07Rik, Adm, Eif3j1, Rasa3, Rad23a, Dvl1, Ptbp2, Ammecr1, Zfp983, Lmo7, Pik3r2, Mal, S100a4, Six6, Wrn, Nek11, Tpst2, Hap1,
Slc37a3, Pgls, Rps5, Slc37a1, Rnpc3, Hunk, Syt5, Flot2, 3021401N23Rik, Slc35b4, Rwdd2a, Abhd11, Zbtb40, D930002L09Rik, Esyt2, Ror1, Prxl2b, Ube2w, Coa8, Tmem236, Rdx, Zfp410, C9orf72, Papln, Khdrbs3,
Caskin2, Prdm10, Samd9l, Orc3, Cap2, Man2b1, Ap1b1, D8Ertd738e, Gabra2, Ino80, Ccr1l1, Tubgcp3, Pdha1, BC094435, Ppp1r14bl, Amy2a4, Frg1, Cpne1, Fabp6, Irf5, Yeats4, Klrb1c, Strn4, Brf2, 8030456M14Rik,
AW061096, Gm17494, Pym1, 4930500H12Rik, A230083N12Rik, Ppme1, Cox5a, C8a, Mlst8, Ifna5, Anapc2, Iyd, Speer4b, E130107B13Rik, Gm13238, Vmn1r49, 4930564B12Rik, Utp15, Sptb, Arl8b, Mtx2, Brk1, Ubqln1, Pitpnm2, Pdia3,
Asxl3, Mtif2, Fpgt, Ttc5, Slc39a5, Osbpl11, C79490, P2rx7, Lxn, 5430416B10Rik, Napa, Spata4, 2510017J16Rik, BC029214, Ccdc73, Krtap12-1, Rnpepl1, Map2k1, Stk31, Fzd10os, Ppp2r2a, Cd83, Smarce1, Magoh, Svep1,
Exoc6, Fut2, B9d1, Galr2, Sdccag8, Txndc15, C3, 9230104K21Rik, Gpr34, Esrp1, Sap130, Col11a2, Klf10, Mpo, Slc23a3, Tmc6, Mknk2, Gm6176, Gipr, Arhgdib, Mutyh, Sack1f, Galc, Gm3892, Myog,
Cpeb1, Tagap1, Dazap2, Smpdl3b, Gm15958, Ciao2a, Rps15a-ps6, Nmral1, Kcnj8, Them7, Cyp2e1, Hnmt, Adcy4, Ap3b1, Tifa, Nufip2, Ddx41, Mbl1, Zranb2, Lrrc2, Pask, Spart, 4933415A04Rik, Atp9a, Arap3,
Hfe, Dxo, Gm9946, C130079B09Rik, Uchl3, Cyba, LOC100044627, Cdh10, Emc4, Atp1b3, Clnkos, Smurf1, Brd2, Alpl, Gpm6b, Wdr45b, Gabarap, 2810404M03Rik, Fbxl14, Dpt, Gtf2f1, Srst, A730056A06Rik, Slc48a1, Cyp2c38,
Gpr83, Abhd18, Rhox5, Paxip1, Peg3, Usp39, 4930540E01Rik, Hmgb3, Hoxc9, Slc13a3, Ube2e1, Dcun1d2, Jade3, Trappc3, Tm4sf20, Itga2b, Kcnv2, Eif2a, Utp3, Zfp770, Abca12, Dhodh, 2900073C17Rik, Edem1, Rnase2b,
Ngrn, Rasl11b, Ddx20, Usp38, Plpbp, Brwd1, Cdc37, Kdelr1, Xk, Ern2, Tex22, H3c2

Study: GDS4432
